Organism: Homo sapiens
Source: Harmonizome dataset LINCS L1000 CMAP Signatures of Differentially Expressed Genes for Small Molecules
Set type: small molecule perturbation
Association: gene-small molecule associations by differential expression of gene following small molecule perturbation
Measurement: gene expression by L1000 assay

Increased expression (37):
1060P11.3, PYCARD, PNRC1, ARMCX1, ROBO1, SERINC3, RELB, ABCA8, AKR1C2, ATP1A2, TF, RCBTB2, BTG2, LMO4, COX7A1, ID4, HLA-F, NLRP2, PIK3IP1, IL32, TKTL1, CADM1, HCP5, MGP, MARCHF3,
HLA-B, GFPT2, PSMB8, PSMB9, PBX1, ADA2, IGHD, PITPNC1, FEZ1, INSM1, TAP1, HLA-C

Decreased expression (35):
ACSL1, ADGRE5, ALCAM, ALDH1A2, ATP5ME, CCND1, CD320, CDC20, CRISP3, DDX3Y, DHCR24, FGG, GLB1L2, GNL3, HMGCS1, HSPD1, IMPDH2, KIF20A, LAMA3, LUC7L3, LY6E, MBNL1, MSMO1, MTA1, MTDH,
MYC, NME1, NMU, OXTR, PLK1, PYCR1, RPIA, SLCO1B3, TIMM9, UBE2S

Gene set: BRD-A18419789_Etoposide_VCAP_24.0_h_10.0_um
